Experiment: SOX2 OE HUMAN GSE34920 CREEDSID GENE 1422 UP
Species: Homo sapiens
Database: ChEA3 benchmark signatures
Content: genes that go up after a single transcription factor is knocked out, knocked down or overexpressed (GEO study)

Genes (299):
PSME2, XPNPEP3, CH25H, EIF2B2, RALB, CDAN1, PRDX1, TBCA, CAV1, CIB1, PYGB, GABPB2, NFKB1, RACK1, RPS2, LILRB3, ZFAS1, HSPA9, CALD1, FLNC, PRODH, SHCBP1, SOX21, CDH1, MAT2A,
CBS, SNHG1, IGFBP5, ZIC2, PPP2R1A, PFN1, TOMM34, INHBE, VCAN, FNBP1, PEA15, FERMT2, RPSA, DNAJB11, FKTN, NPIPB3, LAMP1, RPLP2, ANXA5, PLAAT3, YARS1, CDC37, TCAF1, ANXA2, TPM1,
TPM2, WARS1, ZYX, EIF1, FLOT2, PLIN2, HSPA1B, FAM177A1, SPP1, TUBB2B, GOT1, RMDN3, SRF, RPL10A, LILRB1, RPL27, GLIPR1L1, OAZ1, JTB, ITGB5, WDR1, PROSER1, KLF6, CEMIP2, UQCRHL,
SNHG5, OCIAD1, TRIP6, SEM1, SLC7A1, ATP6V1E1, CYB5R2, PTTG1IP, MLLT11, ARHGEF2, AIRE, FAM50A, LPP, ODC1, CCN1, DDOST, TMEM51, KIF1A, RPL31, SLC3A2, SLC66A2, ESYT1, ATF5, DPYSL3, KCNH6,
GPT2, NUDC, SLC71A3P, GHITM, XTBD1, SHMT2, IGF2R, TAGLN, TPD52L2, AHCYL1, ATP6V0E1, RPL39, EIF1B, GLTP, S100A10, MARCKS, SRRM2, VIM, ARL2BP, ARPC3, CSRP1, SPINT2, PPP1R15A, COPA, CDC42EP4,
PDCL3P4, ITGAV, RAMP2-AS1, TACC2, TRIB3, TUBB2A, SEC61G, TPT1, BMS1P1, ERAP2, TMSB10, ZNF486, MAL2, SLC16A9, PDE4C, EZR, SLC7A5, PUF60, TXN, BAMBI, SLC25A4, SERPINB6, GJA4, NDUFV1, PSAP,
RPL7L1, LRRC74BNL, DNAJA1, DUSP19, HLA-B, ATP6V1D, ATP6AP1, SERPINH1, GNB1, RPS27A, DENR, NPIPB5, RPS19, FBN2, MYL12A, RNF144A, MIR503HG, SLC2A3, IRAK1, ANXA2P2, UBR4, DCTN5, FARSB, RPL26, ASNS,
ADM, ACADM, RPL21, BASP1, BUD31, PAM, MYL6, FRAT2, CLIC1, TUBA1A, ZMAT3, H2AZ1, ANXA1, TXNDC12, AARS1, DUSP12, EPN1, BCAT1, UCHL1, SMARCC1, CAP1, CDH2, TAC1, TJAP1, ATP5F1EP2,
HLA-A, ITPK1-AS1, PSMC5, PALLD, RAB11FIP3, REXO2, GARS1, GJC1, PHGDH, EFNB2, HINT1, SQSTM1, ITPR3, CCN2, XBP1, NBPF9, ARL16, SF3B4, CAVIN1, SAT1, GSTP1, PHLDA1, SYT11, RCN2, ACTN1,
TAGLN3, STC2, ATF4, RGS17, DCTN2, CDK2AP1, ANP32B, LASP1, CHST7, RTN4, CTSC, CCR6, RCC2, TAP1, ZNF674, BTG1, GSTO1, PRNP, PPA1, EHBP1, AKR1D1, UPP1, PSAT1, MYH9, IL18,
MYL12B, CDK4, DHRS7, SNX3, SET, TMEM123, CALM1, ORC6, HGS, FTL, LMNA, SEPTIN9, ACTG2, NFKBIA, MACROH2A1, DDIT4, NIBAN1, B2M, CHD7, UBC, NME4, RPS4X, ROCK2, LRRC37BP1, SLIRP,
SOCS2, UBA52, P4HB, CAVIN3, RPS6, HMGA1, SMS, RARRES2, RN7SL1, PSMB1, DDIT3, POTEF, ARID3B, GNG11, CEBPB, PSMB7, PROM1, LIPA, TUBA1C, SARAF, ACTB, COL4A1, SLC16A12, SLC25A51
